Gene list: LJP008 HT29 24H-BIX-01294-3.33
Species: Homo sapiens
Database: Enrichr library LINCS L1000 Chem Pert
Set type: genes differentially expressed after treatment with a drug or compound
Resource: https://clue.io/

Up-regulated or higher (44):
- ACTN1 (actinin alpha 1)
- ANK3 (ankyrin 3)
- BTG1 (BTG anti-proliferation factor 1)
- BZW2 (basic leucine zipper and W2 domains 2)
- CD24 (CD24 molecule)
- CEACAM6 (CEA cell adhesion molecule 6)
- CELSR1 (cadherin EGF LAG seven-pass G-type receptor 1)
- CFLAR (CASP8 and FADD like apoptosis regulator)
- CITED2 (Cbp/p300 interacting transactivator with ED-rich tail 2)
- CP (ceruloplasmin)
- CTSK (cathepsin K)
- FCGBP (Fc gamma binding protein)
- FZD7 (frizzled class receptor 7)
- GHR (growth hormone receptor)
- HAL (histidine ammonia-lyase)
- HMGCS1 (3-hydroxy-3-methylglutaryl-CoA synthase 1)
- HSD17B11 (hydroxysteroid 17-beta dehydrogenase 11)
- IDS (iduronate 2-sulfatase)
- INSIG1 (insulin induced gene 1)
- IRS2 (insulin receptor substrate 2)
- ISG15 (ISG15 ubiquitin like modifier)
- MFAP5 (microfibril associated protein 5)
- MMP7 (matrix metallopeptidase 7)
- MSMO1 (methylsterol monooxygenase 1)
- NAV2 (neuron navigator 2)
- NOTCH1 (notch receptor 1)
- NPIPB3 (nuclear pore complex interacting protein family member B3)
- NSDHL (NAD(P) dependent 3-beta-hydroxysteroid dehydrogenase NSDHL)
- NUPR1 (nuclear protein 1, transcriptional regulator)
- PCP4 (Purkinje cell protein 4)
- PSMF1 (proteasome inhibitor subunit 1)
- RGS1 (regulator of G protein signaling 1)
- RNASE1 (ribonuclease A family member 1, pancreatic)
- SC5D (sterol-C5-desaturase)
- SCD (stearoyl-CoA desaturase)
- SFN (stratifin)
- SQLE (squalene epoxidase)
- TCTN1 (tectonic family member 1)
- TNS3 (tensin 3)
- TOX3 (TOX high mobility group box family member 3)
- TUBA1A (tubulin alpha 1a)
- WDTC1 (WD and tetratricopeptide repeats 1)
- WFDC2 (WAP four-disulfide core domain 2)
- ZBTB18 (zinc finger and BTB domain containing 18)

Down-regulated or lower (19):
COL6A2, CXCL5, CXCL8, DDX10, EFEMP1, FABP5, GZMA, HBB, IGFBP5, LXN, MRPL19, MYCBP, NID2, P3H2, PITX1, PRKAG2, SERPINB6, TFF1, VDAC1
